NGDN
Homo sapiens, Harmonizome dataset CM4AI KOLF21J CRISPRi Gene Perturbation Atlas

neuroguidin, EIF4E binding protein. Neuroguidin is an EIF4E (MIM 133440)-binding protein that interacts with CPEB (MIM 607342) and functions as a translational regulatory protein during development of the vertebrate nervous system (Jung et al., 2006 [PubMed 16705177]).[supplied by OMIM, Mar 2008] (NCBI Entrez Gene Database, 25983)

Set type: gene perturbation
Association: gene-gene perturbation associations by differential expression of gene A following perturbation of gene B
Measurement: gene expression by RNA-seq

Increased expression (273):
TMPRSS11D, HES3, DPEP1, CNTNAP4, KRT27, TM4SF20, PEAR1, OR10A3, TMEM191C, SKOR2, CDKN2B, GJB5, MUC5B, HES4, MUC1, PLEKHG7, ELF4, ABCC6, CD274, AGTR1, CHADL, SCGN, SACK1A, SLC26A7, ADGRE1,
BTK, CRB1, PTH2, PAX5, ASB14, CCDC38, SHE, IL2RG, MPZ, SLC39A12, MYO16, DENND6B, CLEC14A, ASGR2, RSPH1, SPHK1, OVCH1, PHYHIPL, CD68, ORAI3, GPR22, OR52E8, C11orf86, ARSI, PTGER3,
TDRD9, TNS4, ARRDC4, RGPD1, MOGAT3, PARP10, SPX, SIX3, SAXO5, GBP4, ZAR1, FKBP6, RHCE, RHCG, FOXN4, PDF, SMLR1, LMNTD1, IGSF22, LY6H, MAGIX, OTOA, TMOD1, TMEM278, CIMIP7,
SPMIP8, SAXO4, IQCN, CFAP276, UBE2L5, H3C15, GARIN1A, MPIG6B, CFAP157, TAFA3, CATSPERH, TAF1L, GATA2, ZNF575, CDK7, SCRT2, MSX1, COL6A6, PEX12, MAP1LC3C, SOX21, ERAS, TAS2R30, LTC4S, NTRK2,
MYH13, OAF, TRPA1, LTA, NPIPB7, LRRC73, SAMD15, VCX3A, OVOL1, S100B, GJD2, SLC12A3, INSRR, SEMA3G, LOX, TPPP, CCNI2, TBPL2, LRRC3, SCNN1D, SMIM17, HS3ST2, ZNF365, SPTBN5, MYF5,
AMN, VILL, MFSD6L, PRSS50, DLX5, GH1, PXT1, ABCA13, CARD8, GPR68, LIMS3, TMIGD3, CYP2B6, INSM1, DMTN, CRYBA1, CLIC2, KLF1, IGFALS, C11orf16, CPA2, CDH10, CD244, EMP1, RNF128,
DRD3, SEC14L4, SCML4, KLK14, ADAMDEC1, IGFBP1, HAMP, RAD21L1, DYDC1, LCT, TTC16, EFCAB9, SERPINB12, THTPA, ANKRD61, CRHR1, MMP9, OR14A16, ARGFX, SNAI2, HTR4, APOB, TPH1, PDK4, EVI2B,
TTC24, SAP25, SMPD1, ANPEP, EYA4, CD22, PSTPIP1, LKAAEAR1, DRC1, LRRC38, CYSRT1, EOMES, SERPINB2, PRR29, FGF16, LRRC74B, PRDM1, GAD1, CFH, VWC2L, RSPH9, LCP2, RNASE1, FKBP1C, LHX6,
DNAH2, TRPM5, ITPKA, CD3E, MORN3, POLR2F, ADGRF3, CLSTN2, NPIPA2, RAB11B, INHBC, H4C4, SV2B, PHF20, CELF5, PIAS4, CORO1A, GCDH, CDCA8, RNF34, GALNT1, TSTD2, DLAT, FDXR, DENND6A,
ZMAT1, SOX2, NT5DC1, TRAF2, SEMA3E, BRPF3, FBXO11, SGTB, TBX19, KPNB1, MINDY2, SPOPL, ZNF438, PURB, RBM19, CDK15, TRIM39, YJEFN3, VPS72, SLC17A5, UBFD1, ZNF493, TRPM6, COL6A1, PLA2G15,
NUDT6, TET2, PPM1F, CBLC, ERH, ZNF322, MGA, APOBEC3C, AK5, PPP1R3B, FGFR1, TMEM140, ZNF837, PCP4, BTN3A2, SS18, IFIH1, SAXO1, CERCAM, ARHGEF37, STK17A, PPEF1, KCND1

Decreased expression (136):
- ZNF888 (zinc finger protein 888)
- SSH3 (slingshot protein phosphatase 3)
- TWIST2 (twist family bHLH transcription factor 2)
- PCDHA6 (protocadherin alpha 6)
- CCDC13 (coiled-coil domain containing 13)
- SCAND3 (SCAN domain containing 3)
- NLRP1 (NLR family pyrin domain containing 1)
- AHSP (alpha hemoglobin stabilizing protein)
- KCNK15 (potassium two pore domain channel subfamily K member 15)
- GREM2 (gremlin 2, DAN family BMP antagonist)
- ZNF319 (zinc finger protein 319)
- SPTLC3 (serine palmitoyltransferase long chain base subunit 3)
- VWC2 (von Willebrand factor C domain containing 2)
- ZXDB (zinc finger X-linked duplicated B)
- IDO2 (indoleamine 2,3-dioxygenase 2)
- RASGEF1C (RasGEF domain family member 1C)
- HINT3 (histidine triad nucleotide binding protein 3)
- SLC10A4 (solute carrier family 10 member 4)
- ARHGAP30 (Rho GTPase activating protein 30)
- ASPH (aspartate beta-hydroxylase)
- NTMT2 (N-terminal Xaa-Pro-Lys N-methyltransferase 2)
- NALCN (sodium leak channel, non-selective)
- PLAG1 (PLAG1 zinc finger)
- DGAT2L6 (diacylglycerol O-acyltransferase 2 like 6)
- RAB24 (RAB24, member RAS oncogene family)
- ZNF454 (zinc finger protein 454)
- WNT3A (Wnt family member 3A)
- MINAR2 (membrane integral NOTCH2 associated receptor 2)
- RNF6 (ring finger protein 6)
- JAG2 (jagged canonical Notch ligand 2)
- CFAP70 (cilia and flagella associated protein 70)
- HPSE (heparanase)
- C12orf42 (chromosome 12 open reading frame 42)
- H2AC6 (H2A clustered histone 6)
- BATF3 (basic leucine zipper ATF-like transcription factor 3)
- GIPR (gastric inhibitory polypeptide receptor)
- IFT70A (intraflagellar transport 70A)
- OSCP1 (organic solute carrier partner 1)
- STAT5A (signal transducer and activator of transcription 5A)
- XKR5 (XK related 5)
- CHRNA4 (cholinergic receptor nicotinic alpha 4 subunit)
- RPS4X (ribosomal protein S4 X-linked)
- RASD2 (RASD family member 2)
- PLEKHM1 (pleckstrin homology and RUN domain containing M1)
- CPLX2 (complexin 2)
- BMI1 (BMI1 proto-oncogene, polycomb ring finger)
- NLRC4 (NLR family CARD domain containing 4)
- TAFA2 (TAFA chemokine like family member 2)
- AKR1E2 (aldo-keto reductase family 1 member E2)
- ICAM1 (intercellular adhesion molecule 1)
- DIABLO (diablo IAP-binding mitochondrial protein)
- F10 (coagulation factor X)
- ADRA2A (adrenoceptor alpha 2A)
- WNT4 (Wnt family member 4)
- SP140L (SP140 like nuclear body protein)
- B9D2 (B9 domain containing 2)
- C4orf36 (chromosome 4 open reading frame 36)
- CD99 (CD99 molecule (Xg blood group))
- TIRAP (TIR domain containing adaptor protein)
- RELB (RELB proto-oncogene, NF-kB subunit)
- UBOX5 (U-box domain containing 5)
- NRK (Nik related kinase)
- IFFO1 (intermediate filament family orphan 1)
- RAMAC (RNA guanine-7 methyltransferase activating subunit)
- MALT1 (MALT1 paracaspase)
- SLC8A1 (solute carrier family 8 member A1)
- STEAP1 (STEAP family member 1)
- SIK2 (salt inducible kinase 2)
- SLC15A2 (solute carrier family 15 member 2)
- ZNG1F (Zn regulated GTPase metalloprotein activator 1F)
- SLC35F4 (solute carrier family 35 member F4)
- PBLD (phenazine biosynthesis like protein domain containing)
- PAPOLA (poly(A) polymerase alpha)
- SIGIRR (single Ig and TIR domain containing)
- DMTF1 (cyclin D binding myb like transcription factor 1)
- ZNF234 (zinc finger protein 234)
- BAZ2A (bromodomain adjacent to zinc finger domain 2A)
- ZNF79 (zinc finger protein 79)
- TMEM121B (transmembrane protein 121B)
- YAF2 (YY1 associated factor 2)
- ERGIC3 (ERGIC and golgi 3)
- PDCD5 (programmed cell death 5)
- ABCE1 (ATP binding cassette subfamily E member 1)
- SCN1A (sodium voltage-gated channel alpha subunit 1)
- MINDY1 (MINDY lysine 48 deubiquitinase 1)
- ERP44 (endoplasmic reticulum protein 44)
- PTCD2 (pentatricopeptide repeat domain 2)
- SGPL1 (sphingosine-1-phosphate lyase 1)
- TRAF3 (TNF receptor associated factor 3)
- EEPD1 (endonuclease/exonuclease/phosphatase family domain containing 1)
- UVRAG (UV radiation resistance associated)
- NAA30 (N-alpha-acetyltransferase 30, NatC catalytic subunit)
- SMPD2 (sphingomyelin phosphodiesterase 2)
- CACNA1C (calcium voltage-gated channel subunit alpha1 C)
- CCDC6 (coiled-coil domain containing 6)
- POC5 (POC5 centriolar protein)
- ELMO3 (engulfment and cell motility 3)
- TIMP4 (TIMP metallopeptidase inhibitor 4)
- DDR2 (discoidin domain receptor tyrosine kinase 2)
- ACER2 (alkaline ceramidase 2)
- SRSF8 (serine and arginine rich splicing factor 8)
- ZNF692 (zinc finger protein 692)
- LHFPL3 (LHFPL tetraspan subfamily member 3)
- PPP2R3C (protein phosphatase 2 regulatory subunit B''gamma)
- CCNQ (cyclin Q)
- RHOBTB2 (Rho related BTB domain containing 2)
- DHX32 (DEAH-box helicase 32 (putative))
- DTWD1 (DTW motif tRNA-uridine aminocarboxypropyltransferase 1)
- PCOLCE (procollagen C-endopeptidase enhancer)
- QTMAN (queuosine-tRNA mannosyltransferase)
- SOCS2 (suppressor of cytokine signaling 2)
- COL4A5 (collagen type IV alpha 5 chain)
- LIMA1 (LIM domain and actin binding 1)
- AGAP1 (ArfGAP with GTPase domain, ankyrin repeat and PH domain 1)
- ADGRB1 (adhesion G protein-coupled receptor B1)
- SDCCAG8 (SHH signaling and ciliogenesis regulator SDCCAG8)
- COX5A (cytochrome c oxidase subunit 5A)
- CAND2 (cullin associated and neddylation dissociated 2 (putative))
- RHD (Rh blood group D antigen)
- RPN2 (ribophorin II)
- SULT4A1 (sulfotransferase family 4A member 1)
- VPS33A (VPS33A core subunit of CORVET and HOPS complexes)
- PRKCQ (protein kinase C theta)
- POLR1D (RNA polymerase I and III subunit D)
- AURKA (aurora kinase A)
- COG7 (component of oligomeric golgi complex 7)
- ATE1 (arginyltransferase 1)
- CEBPD (CCAAT enhancer binding protein delta)
- TRNAU1AP (tRNA selenocysteine 1 associated protein 1)
- SLC13A4 (solute carrier family 13 member 4)
- ZNF275 (zinc finger protein 275)
- TYW2 (tRNA wybutosine-synthesizing protein 2)
- NR2C2 (nuclear receptor subfamily 2 group C member 2)
- POLR2K (RNA polymerase II, I and III subunit K)
- UBE2E2 (ubiquitin conjugating enzyme E2 E2)
- RABGEF1 (RAB guanine nucleotide exchange factor 1)
